Organism: Homo sapiens
Source: Harmonizome dataset LINCS L1000 CMAP Chemical Perturbation Consensus Signatures
Set type: small molecule perturbation
Association: gene-small molecule associations by differential expression of gene following small molecule perturbation
Measurement: gene expression by L1000 assay

Increased expression (2):
MTA1, ONECUT1

Decreased expression (2):
SUV39H1, PQBP1

Gene list: BG-1009
